NANOG OE MOUSE GSE48370 CREEDSID GENE 2980
Mus musculus, Enrichr library TF Perturbations Followed by Expression

Study: GSE48370
Set type: genes differentially expressed after knockdown, knockout, mutation or overexpression of the named gene
Resource: http://www.ncbi.nlm.nih.gov/geo/

Up-regulated or higher (163):
Creb3l4, Myl1, Gfus, Lyg1, Fabp7, Cuedc1, Vgll4, Hmmr, Neb, Hs3st3b1, Bub1b, RNA28S5, Ckap2, Cldn18, Prune1, Cdhr1, Prc1, Cox17, Sprr2f, Mideas, Abo, Cenpf, Krtap12-1, Nek2, Sprr1b,
Hscb, Mmp14, Tfap2e, Slc35d2, Oas2, Kif2c, Chd2, Cd82, Itga11, Babam2, Spon2, Catsperz, Isg15, Dgka, Hspb6, Kcne2, Pxmp4, Avil, Mmp9, Sim1, Ivl, Pimreg, Chrna9, Gal3st4, Slc2a1,
Sptssb, Ager, Rusc1, Gabrr1, Pfdn1, Calcb, Ndufa11, Mettl27, Oasl2, Ect2, Apoc1, Dpm3, Dnase1l3, Eif3e, H4c9, Mki67, Kif22, Cks2, Sphk1, Gas5, Ckap2l, Ppp1r10, Flg, Cdk5rap2, Sprr2d,
Cdca3, Hunk, Tpx2, Tlx2, Grin2d, Ly6k, Adat2, Cdkn3, Rpl30, Tnfrsf11b, Kif20a, Knstrn, Sftpc, Hs3st1, Atp5mk, Impa2, Tacc3, Cdk5r2, Mlc1, Ccna2, Atxn7l3, Cdc20, Upk3bl, Arhgap22, Lars2,
Sftpa1, Malat1, Rps26, Hal, Plac8, Neurod4, Slc6a4, URAHP, Npepps, Srsf5, Cited2, Birc5, Rtp4, Filip1, Mchr1, Capg, H1f4, Plk1, Krtap3-2, Micall2, Clmp, H1f10, MT2A, Ncapd2, Aurka,
Ucp3, Padi4, Aox1, Asb14, Mboat1, Dusp7, Ddx52, H2ac15, Hoxa7, Sprr1a, Rcor3, Bmal1, Psrc1, Rab32, Snhg3, Tmem35a, Them5, Pdk4, Sapcd2, Slc46a2, Phlda2, Cenpa, Arhgap10, Rbfox1, Ccnb2,
Prelid2, Syt8, Fthl17e, Klf2, Rpl22l1, Krt6a, Cmip, Hyal1, Cenpe, Ccnb1, Kif23, Syn1, Jmjd7

Down-regulated or lower (313):
Slc15a2, Myb, Skap1, Lck, Uhrf1, Krt8, Gdf10, Adgrg2, Adrb1, Tnnt2, Trarg1, Sftpd, Bpifa1, Hspa5, Clic6, Pln, CLCA3P, Fkbp5, Ighg3, Ankrd1, Fam174b, Rbp4, Rad51, Cimip2b, Chaf1b,
Agr2, Cfap263, Smim22, Nrg4, FAM183BP, Slc24a3, Aoc1, Sla, Cd3d, Meltf, Sprr2g, Htr5a, Slc36a2, Cfap69, Prkar2b, Scgb1a1, Adh7, Gys2, Tmem212, Clhc1, Hdc, Fabp4, Tonsl, Tsc22d3, Hells,
Cldn3, Timp4, Gpihbp1, Jchain, Cd8a, Ucp1, Scn5a, Rsph4a, Aatk, Cxcl17, Drc12, Cyp1a1, Rag1, Cdh26, Hspa1b, Retnlb, Kcne3, Ephx2, Smoc1, Meig1, Adgre5, Foxf2, Myh3, Aqp5, Hrc,
Paqr9, Ccnd2, Sbspon, Tmem225, Sult1a1, G0s2, Ubd, Ncan, Pcp4, Capsl, Ddit4, Pla2g5, Lrrc23, Pglyrp1, Gtsf1l, Myh6, Rbm45, Egfl8, Glb1l2, Mss51, Mcm2, Ucma, Angptl7, Stmn4, Armc3,
Exo1, F2, Ehmt1, Gchfr, Mrap, Ahsg, Lrrc34, Armcx6, Rasl10a, Dynlrb2, Tmem87a, Kif6, Fignl1, Sec14l3, Lat, Ccdc40, Fasn, Manf, Cidec, Ifi211, Cdt1, Krt35, Fam107a, Slc7a10, Alas2,
Mthfd1l, Pex5l, Nppa, Nrn1, Plk5, Dbp, Tubd1, Krt19, Dnali1, Morn5, Mboat2, Ccnd1, Ltbp2, Fli1, Apol6, Prcc, Slc25a19, Tspan1, Bex2, Gsta3, Satb1, Lypd2, Gadd45g, Creld2, Ddn,
Pon1, Srp19, Mybpc3, Krt1, Cibar2, Tspan4, Ptgfr, Hp, Mylk4, Krt18, Pigr, Tagln, Pmvk, Cys1, Actb, Tnnc1, Slc6a13, Sfrp4, Cfap52, Cpa3, Hamp, Dut, Msh6, Myl7, Slc25a33,
Per3, Ifit3, Mcm10, Muc5b, Cytl1, Foxj1, Slco3a1, Coro1a, Unc93a, Mcm3, Tent5c, Tekt4, Ccdc80, Sds, Itprid1, Cdo1, Ccdc78, Mfsd6l, Umodl1, Marco, Thrsp, Agr3, Cdhr4, SULT1D1P, Clstn3,
Nek5, Iqcg, Hspa1a, Hlf, Sfrp2, Tnnt1, Tcf19, Adipoq, Timp3, Gpr65, Nnat, Nat8l, Fabp1, Fads3, Lctl, Mmd, Wfdc2, Lgalsl, Fen1, Fzd4, Cd8b1, Pygl, Cfap100, Mcm6, Stk25,
Mcm5, Cpn2, Tmem229b, Ambp, Kcna5, Rasl11b, Ccn2, B4galt4, Myl4, Bcas1, Tmem45b, Cfd, Per2, Selenok, S100a9, Fam47e, Cimap1b, Myh11, Rnf145, Drc1, Ak4, Fev, Hspb9, Fndc5, Gata3,
Tmc5, Krt10, Tnni3, Per1, Myh7, Ltf, Apoa2, Slc1a5, Glra4, Cfap45, Cebpd, Col22a1, Mybphl, Lurap1l, Reg3g, Itpka, Krt7, Ankk1, Plin1, Nsg2, Ltb, Ccnb1ip1, Scgb3a1, Cyp2e1, Dntt,
Ung, Fgb, Bbox1, Tcf7, Ak7, Ccdc81, Bpifb1, Slc2a5, Cimap3, Slc39a4, Xbp1, Sspn, Gfi1, Alb, Rbm14, Corin, Fmo3, Grp, Cldn7, Ciart, Aldh1a1, Ly6g5b, Cilp2, Efcab10, Cd3g,
Tac4, Rps14, Slc46a3, C1qa, Elovl3, Lep, Tert, Arhgdig, Zmynd10, Gpd1, Prim2, Msln, Wif1
